# LJP007 HT29 24H-dacomitinib-10

Organism: Homo sapiens
Source: Enrichr library LINCS L1000 Chem Pert
Set type: genes differentially expressed after treatment with a drug or compound
Resource: https://clue.io/

Up-regulated or higher (83):
- PAPSS2 (3'-phosphoadenosine 5'-phosphosulfate synthase 2)
- PHYH (phytanoyl-CoA 2-hydroxylase)
- NMRK1 (nicotinamide riboside kinase 1)
- SECISBP2L (SECIS binding protein 2 like)
- AMDHD2 (amidohydrolase domain containing 2)
- CCL5 (C-C motif chemokine ligand 5)
- CBS (cystathionine beta-synthase)
- TACC2 (transforming acidic coiled-coil containing protein 2)
- NQO1 (NAD(P)H quinone dehydrogenase 1)
- TRDV3 (T cell receptor delta variable 3)
- FADS1 (fatty acid desaturase 1)
- HOOK2 (hook microtubule tethering protein 2)
- IGKV4-1 (immunoglobulin kappa variable 4-1)
- ATF3 (activating transcription factor 3)
- MAP1LC3B (microtubule associated protein 1 light chain 3 beta)
- SLC7A11 (solute carrier family 7 member 11)
- RAB32 (RAB32, member RAS oncogene family)
- SQSTM1 (sequestosome 1)
- LOX (lysyl oxidase)
- CHI3L1 (chitinase 3 like 1)
- ABLIM1 (actin binding LIM protein 1)
- SERPINI1 (serpin family I member 1)
- IGKV1-5 (immunoglobulin kappa variable 1-5)
- TCTA (T cell leukemia translocation altered)
- IMPA2 (inositol monophosphatase 2)
- AGR2 (anterior gradient 2, protein disulphide isomerase family member)
- S100A12 (S100 calcium binding protein A12)
- C5AR1 (complement C5a receptor 1)
- KIF14 (kinesin family member 14)
- HDAC6 (histone deacetylase 6)
- FGG (fibrinogen gamma chain)
- APBB2 (amyloid beta precursor protein binding family B member 2)
- ARHGAP12 (Rho GTPase activating protein 12)
- AMPH (amphiphysin)
- PIR (pirin)
- CALM1 (calmodulin 1)
- UCHL1 (ubiquitin C-terminal hydrolase L1)
- S100P (S100 calcium binding protein P)
- PMP22 (peripheral myelin protein 22)
- LHFPL2 (LHFPL tetraspan subfamily member 2)
- CDK19 (cyclin dependent kinase 19)
- LDLR (low density lipoprotein receptor)
- MLPH (melanophilin)
- PFKP (phosphofructokinase, platelet)
- DDIT4 (DNA damage inducible transcript 4)
- CD55 (CD55 molecule (Cromer blood group))
- GREM1 (gremlin 1, DAN family BMP antagonist)
- PLPP3 (phospholipid phosphatase 3)
- EFHD1 (EF-hand domain family member D1)
- ASAP2 (ArfGAP with SH3 domain, ankyrin repeat and PH domain 2)
- IGLJ3 (immunoglobulin lambda joining 3)
- FOSL1 (FOS like 1, AP-1 transcription factor subunit)
- SLC2A3 (solute carrier family 2 member 3)
- WIPI1 (WD repeat domain, phosphoinositide interacting 1)
- IFRD1 (interferon related developmental regulator 1)
- STC2 (stanniocalcin 2)
- CTSA (cathepsin A)
- KAZN (kazrin, periplakin interacting protein)
- SCD (stearoyl-CoA desaturase)
- CCDC92 (coiled-coil domain containing 92)
- LAMA3 (laminin subunit alpha 3)
- ACKR3 (atypical chemokine receptor 3)
- P4HA2 (prolyl 4-hydroxylase subunit alpha 2)
- HMOX1 (heme oxygenase 1)
- CDKN1A (cyclin dependent kinase inhibitor 1A)
- NUPR1 (nuclear protein 1, transcriptional regulator)
- GLRX (glutaredoxin)
- RAP1GAP (RAP1 GTPase activating protein)
- IGL (immunoglobulin lambda locus)
- ASNS (asparagine synthetase (glutamine-hydrolyzing))
- FTH1 (ferritin heavy chain 1)
- CTSL (cathepsin L)
- FN1 (fibronectin 1)
- IGHM (immunoglobulin heavy constant mu)
- ISG20 (interferon stimulated exonuclease gene 20)
- G6PD (glucose-6-phosphate dehydrogenase)
- SLC1A4 (solute carrier family 1 member 4)
- HTATIP2 (HIV-1 Tat interactive protein 2)
- RGS10 (regulator of G protein signaling 10)
- DNAJB2 (DnaJ heat shock protein family (Hsp40) member B2)
- GRB10 (growth factor receptor bound protein 10)
- CITED2 (Cbp/p300 interacting transactivator with ED-rich tail 2)
- PHGDH (phosphoglycerate dehydrogenase)

Down-regulated or lower (52):
- ADH1B (alcohol dehydrogenase 1B (class I), beta polypeptide)
- AGPAT5 (1-acylglycerol-3-phosphate O-acyltransferase 5)
- ALOX15B (arachidonate 15-lipoxygenase type B)
- AMIGO2 (adhesion molecule with Ig like domain 2)
- ASCC3 (activating signal cointegrator 1 complex subunit 3)
- ATAD2 (ATPase family AAA domain containing 2)
- C7 (complement C7)
- CADM1 (cell adhesion molecule 1)
- CCL18 (C-C motif chemokine ligand 18)
- CCND2 (cyclin D2)
- CDK1 (cyclin dependent kinase 1)
- CFI (complement factor I)
- CPM (carboxypeptidase M)
- CTSC (cathepsin C)
- EFNB2 (ephrin B2)
- ELAVL1 (ELAV like RNA binding protein 1)
- EMP1 (epithelial membrane protein 1)
- EXOSC4 (exosome component 4)
- F3 (coagulation factor III, tissue factor)
- FEN1 (flap structure-specific endonuclease 1)
- FHL1 (four and a half LIM domains 1)
- FKBP5 (FKBP prolyl isomerase 5)
- FOXF1 (forkhead box F1)
- G3BP1 (G3BP stress granule assembly factor 1)
- GPX3 (glutathione peroxidase 3)
- GRWD1 (glutamate rich WD repeat containing 1)
- HLA-DQA1 (major histocompatibility complex, class II, DQ alpha 1)
- HPGD (15-hydroxyprostaglandin dehydrogenase)
- IGFBP7 (insulin like growth factor binding protein 7)
- IL1R1 (interleukin 1 receptor type 1)
- KCTD12 (potassium channel tetramerization domain containing 12)
- LOXL1 (lysyl oxidase like 1)
- LUM (lumican)
- MPZL2 (myelin protein zero like 2)
- NEDD9 (neural precursor cell expressed, developmentally down-regulated 9)
- NR2F2 (nuclear receptor subfamily 2 group F member 2)
- PCCB (propionyl-CoA carboxylase subunit beta)
- PLAT (plasminogen activator, tissue type)
- PLN (phospholamban)
- PXMP2 (peroxisomal membrane protein 2)
- RELN (reelin)
- SELENOP (selenoprotein P)
- SLC27A2 (solute carrier family 27 member 2)
- SOX4 (SRY-box transcription factor 4)
- SRSF1 (serine and arginine rich splicing factor 1)
- TCN1 (transcobalamin 1)
- TFPI2 (tissue factor pathway inhibitor 2)
- TNFSF10 (TNF superfamily member 10)
- TOMM70 (translocase of outer mitochondrial membrane 70)
- VTCN1 (V-set domain containing T cell activation inhibitor 1)
- ZNF22 (zinc finger protein 22)
- ZW10 (zw10 kinetochore protein)
